U251 U87 Transduced Nanep5 GSE121092 2
Homo sapiens, Enrichr library RNAseq Automatic GEO Signatures Human

Study: GSE121092
Set type: genes differentially expressed between conditions of a GEO RNA-seq study

Up-regulated or higher (250):
RASSF5, GDPD5, STAT6, MRAS, SOST, NYAP1, LRRC71, LIPH, CTSB, ARRDC3, TIMP2, CHGB, ABI3BP, TPCN2, DOCK10, PROS1, JUP, PLPP2, TNS4, SHFL, CTNNBIP1, AGPAT2, CHN1, HTRA1, TMBIM1,
MLKL, FRMD3, MAN1A1, SNED1, TAPBP, TGFB1, TRANK1, HSF4, RALGDS, MAML3, CTSS, AKR1C2, PCDHB8, LILRB5, CERT1, ITM2C, COL18A1, PIK3CG, DBNDD2, CHP1, PTGS1, ZDHHC23, EMP1, DAB2, SPTB,
PINK1, NPC2, ETV1, ALDH3A2, SPP1, SAMD9, UACA, ADGRE5, SP100, DDIT4L, FLI1, DLX3, PSMB8, AHI1, CACFD1, SLC30A1, CDK18, CPNE7, RNF24, TSC22D4, DENND4C, BMF, GOLGA7B, ASAH1, CROCC,
TCIRG1, CYLD, ATF7IP, SYNPO2, FHOD1, WDR47, BATF2, SRGAP1, PLEKHG4, ABCC3, PLCXD2, TAP1, PTGES, HLA-C, IFIT1, GM2A, MEIS3, LY96, IFIT2, TMEM255B, MGST2, SOCS5, MAPK8IP3, CCDC102B, IL15,
KIAA1671, FUCA1, ATP6V1A, OLFML2A, BCHE, CDA, TANK, ATP7A, SSH1, CISH, SLC37A1, MARCHF2, SLC30A4, HSD17B11, LIPA, KIAA0513, DECR1, AHNAK, UNC93B1, SLC12A6, ACER3, SQOR, INPP4B, IFITM3, GNAZ,
AOX1, SLC17A5, SLC43A2, GLRB, IFIT3, CLIP2, BTN3A2, MAST4, CCDC69, TLR3, RASA4, PLEKHA4, SDC4, WFDC3, GNG2, ITGA11, IQSEC2, NCOR2, CARD19, ELN, TMEM71, CASP1, TRIM29, GNG11, GRAMD1C,
SELL, LGALS9, NMRK1, A4GALT, TM4SF18, GPR162, ZCCHC24, ANKRD34A, CA11, CYBRD1, TMEM156, LPIN1, CASP4, S100A13, ALDH3A1, CYP2U1, MSTN, RAB9A, CORO2A, RIGI, ICAM1, SEPTIN10, ARHGEF10L, COL5A2, ADAMTS6,
CLMN, TM4SF1, FAM13A, MYO6, RALGPS2, FCGR2A, ANXA1, AKR1C1, CARD6, GSTA4, CD9, NR4A2, PRR16, BTN3A1, IRF9, SP140L, ACSL5, CCN5, DNASE1L1, HLA-B, RAB31, BTN3A3, FKBP1C, ISG20, NFE2,
ANXA4, SP110, RBMS2, RP11-761N21.2, CSF2, SLC6A6, GBP3, CMAHP, PAQR5, SCPEP1, B2M, RILP, JAG2, CYP26B1, EMP3, ARID3A, EFNA5, COL16A1, SDCBP, DNAJC12, TNFAIP6, TMC6, JAK1, FAP, TIMP1,
MINDY1, HLA-E, CNIH3, NT5E, CARD16, NOXA1, TMCC3, BDH2, RP1, SLC8B1, S100A4, SLC34A3, MGLL, CFB, MANSC1, NLRC5, CD68, HES1, LSP1, MGAT4A, PGPEP1, NGFR, MR1, IFITM1, CAPN1

Down-regulated or lower (250):
DAPK1, ZNF395, AFF2, ZNF239, COL4A6, CHEK1, NUDT16, TRIM62, HMGA2, NFIL3, PHLPP2, CD24, NUP214, TRNP1, KIRREL3, SOCS2, RP4-734P14.4, GJC1, MYH10, SCLY, CD70, FSTL1, AOAH, TUB, HAS3,
MIIP, ABL1, UXS1, TMEM97, AMMECR1, AC007325.1, RNASEH2A, CDH3, MAP3K9, C17orf58, ARHGEF6, NEXN, KHDRBS3, AUTS2, HMGB1P10, UST, ARID5A, REPS1, ETS2, IL6R, AKAP12, GCSH, MTHFD1L, DSCC1, DRAXIN,
F2R, NCS1, PTGER2, ULK4P3, TMEM108, CAVIN3, LACTB, RAPGEF1, WDR90, SHTN1, TGM4, PLCE1, RPSAP52, RNF126, WWC3, DNAJB1, CNKSR1, THOP1, CKAP4, PDGFRB, RNF216, MAD2L2, INHBE, LINC02693, LIG3,
PDIA5, POPDC1, DIS3L, INCENP, GPN1, AHCY, IGSF8, PXDN, SULF2, MMP24, HPD, ATP8B1, CRADD, PDE8A, SLCO5A1, NFIB, GMPPA, EBF1, MAP2K4, RP11-134E15.2, GARNL3, SNX25, PTPN1, IPO4, SYTL2,
DHCR24, APBA2, KAZN, MYO1E, HSPA12A, FOXC1, WNT5A, OGT, CD320, TEX15, PPTC7, SLC16A14, PRMT5, ANXA2, EIF6, SPOCK1, NRXN3, TOX3, ADAM12, AKIP1, RGS20, C6orf141, FILIP1L, UBASH3B, GAD1,
EFEMP1, MLLT1, BRI3BP, SLC16A1, ERFE, DCBLD2, ETNK2, PRICKLE1, AURKB, KIF18B, DNM1, B4GALNT1, SKIC8, DST, PLCB1, MRPL33, GALNT17, CMTM7, DUXAP8, FAM216A, BDNF, SDC2, IGF2BP2, SFN, NACC1,
TROAP, LONP1, C1QTNF9B, HMGN2, SRPX2, HS6ST2, FMN2, SFRP1, POPDC3, SCD5, NPM3, GORASP2, CEP250, NF2, EZR, ARSJ, CHST7, SLC16A9, DDX49, KIFC3, CNTN1, CCL2, TUFT1, STAC, UBAP1,
EMC1, ASPNAT, CEP128, SLC9D1, TACC3, SPAG17, GDF5, TNIK, SYTL5, NLGN4X, UNC5C, GABARAPL1, OSBPL10, ARHGAP22, TMTC1, SLC20A2, PDF, KCNK13, TLCD3A, KIF13A, RPL12P38, PEA15, NTRK2, PITX1, POLRMT,
SH3RF2, USP31, CPA6, PREP, QPCTL, SEMA7A, TACR1, LSM7, SOX21, PFN2, ENTPD7, AGPS, MOXD1, MTHFD2, OAT, PDLIM7, RBM24, STAMBP, GPT2, HIVEP3, TSHZ1, TMEM54, BAG2, ESPNL, FHL2,
MICAL3, GPN3, RPS27L, ADGRA3, TENT5B, LYPD1, VN1R82P, TENM2, ALDH1L2, KTN1, AR, SNAP25, PPP2R3A, FANCA, CFAP119, CNN1, BEND3, CACHD1, MARS1, SLC7A1, GRK3, ANKRD1, GSX2, CAD, WNT5B
